Gene list: cabazitaxel
Species: Homo sapiens
Database: Harmonizome dataset LINCS L1000 CMAP Chemical Perturbation Consensus Signatures
Set type: small molecule perturbation
Association: gene-small molecule associations by differential expression of gene following small molecule perturbation
Measurement: gene expression by L1000 assay

Increased expression (1):
H2BC12

Decreased expression (1):
UBE2C
